# LJP005 BT20 3H-PD-0325901-0.12

Organism: Homo sapiens
Source: Enrichr library LINCS L1000 Chem Pert
Set type: genes differentially expressed after treatment with a drug or compound
Resource: https://clue.io/

Up-regulated or higher (28):
ADRB2 ATP2B4 AUTS2 BHLHE41 CADM1 CD36 CRABP1 DDX3Y EPHX1 FMO2 GLIPR1 HLF HS3ST1 ID4 IFITM3 JUN LPL LPXN MT1E NME5 RPS4Y1 SLC4A4 SORBS2 TMEM47 TNPO1
UBR7 WIF1 ZBTB20

Down-regulated or lower (29):
IER3, NNMT, FOSL1, COG7, BASP1, DCN, RTN2, S100P, SNAP25, DES, DUSP4, CEACAM6, MTA1, ORC1, SYT1, ECM1, HOXB7, MBOAT7, SULF1, TGM2, AQP3, COCH, SLC35F2, PHLDA2, NEFH,
SMC1A, XIST, CRISP3, SCAND1
